valdecoxib-6408
Homo sapiens, Harmonizome dataset CMAP Signatures of Differentially Expressed Genes for Small Molecules

Set type: small molecule perturbation
Association: gene-small molecule associations by differential expression of gene following small molecule perturbation
Measurement: gene expression by microarray

Increased expression (100):
ABHD18 ACADS ARFGEF2 ARHGAP10 ARHGAP35 ARHGEF1 ARHGEF16 ATP6V0E1 ATPAF2 BAK1 BTF3P12 CAPN10 CASZ1 CC2D1A CCHCR1 CDC14B CFAP410 CHD3 CHRDL1 CISH CLEC11A CLN8 CNOT8 CPNE7 CRY2
CSE1L CSF1 ECE1 EDIL3 ELF4 ELOVL6 ESR1 FGFR1 FLOT1 FUT6 FUZ FZD7 G3BP1 GNA14 GPM6B H1-3 HMGB3P1 IFNA14 INO80D IREB2 ITGB5 KHDRBS1 KRIT1 LIME1 LIMK1
LRRFIP1 MAPK8IP3 MDFIC MED22 MFAP3L MRNIP MSL3 NAB2 NPR2 OCLN PAIP2B PFDN4 PHOX2B PIK3R2 PPP1R3D PRKAA1 PTK6 RAB17 RBPMS REM1 SAMD9 SBF1 SEMA3C SIRT6 SKIC8
SLC4A3 SLC9A7 SMARCA4 SMG5 SOCS1 SORBS3 SPN STAG3 SYNGR1 TBKBP1 TCP11L1 TFDP2 TFDP3 TNFAIP1 TNFAIP2 TOR1AIP1 TRAIP TRPM4 TSC22D4 U2SURP USP34 YY2 ZFP36L1 ZNF428 ZNF862

Decreased expression (95):
ERAP2, CNNM1, ZNF573, NUP62CL, ELOA2, PRAF2, RNF146, HCG9, SLC1A7, TAC3, PRICKLE3, CDC42EP1, BST1, NPM3, CTDP1, COPG2IT1, CRLF1, AGPAT4, VNN1, CCDC85C, GPR183, CD80, ARPIN, IGSF3, ADGRF1,
GBA3, PGGT1B, CHST8, DMBT1, H1-6, DNAJA4, DSCAM, NKX3-2, ZNF442, JCAD, PRSS22, HOXC4, LILRA6, PLEKHO1, H4C5, HPS6, TINAGL1, MMP3, DMRT1, PLEKHA6, NT5M, IPO8, SRD5A3, MRM1, ITK,
MUC3B, CLUHP3, OSMR, KANSL1L, CORO2A, PRB3, STRA6, DPF1, PLEKHG6, LRAT, AOC2, CLEC2B, HHIPL2, RNF208, LOC390998, STK16, RPL13P5, WASF1, FLT4, ZNF415, ARL15, CDK20, DRD1, USP6, EFNA3,
MFHAS1, PRR7, GRIP2, PFKFB4, B3GNT4, DPYS, CDH7, PIK3R5, PICK1, LSM14B, PLAAT4, MAP3K7CL, OR7E156P, FAM120C, CCNO, IL17RA, SCN10A, ATG10, MRPL44, GPR19
